MGS532 Human mixed male female iPS cell derived mesoangioblasts HIDEMs v adult skel muscle mesoangioblasts GSE36098
Homo sapiens, Enrichr library SysMyo Muscle Gene Sets

Study: GSE36098
Set type: genes differentially expressed in disease samples or models against controls
Resource: http://sys-myo.rhcloud.com/

Down-regulated or lower (166):
CTSLP8, UGDH, SKAP2, TUBA4A, S100A4, EFEMP2, C1S, IFI44L, EGR1, FZD5, SAMD9L, NHSL1, ANXA7, ZNF385D, HHIPL2, CAMK2N1, CALHM2, LIFR, TGFBR3, HSPB7, HEBP1, EVA1C, MIGA1, QPCT, UBXN8,
KLHL21, CCDC178, PARP3, MXRA8, TDRD7, TRIM22, FAS, DOK5, IL6ST, PCOLCE2, RP11-247L20.4, ANKH, TAP1, IGFBP3, LHFPL2, ADAMTS1, ARL6IP5, AHNAK2, MDFIC, TENT5A, ITPR3, EGR3, BOC, CPEB2, GPNMB,
ANKRD12, ACVR1, ENPP2, SBSN, PHYH, RP11-128M1.1, JADE1, CTD-2006M22.2, CAST, MARCHF3, TLR3, SPTLC3, SNX21, LRFN5, NFIB, CXCL8, TNFAIP3, FBN1, AKAP19, NPR3, CTSL, IGIP, ASAH1, SNTB2, ERLEC1,
RORA, PDZRN3, CD55, ADIRF, SERPING1, TMT1A, MSC-AS1, SGMS2, PLPP3, THEMIS2, NR3C1, ANPEP, TSPO, PTHLH, RIPK4, ADAMTS2, RBM43, FAM20A, NCALD, ANK2, ERLIN1, IFI27, BPGM, CRYBG1, CHST3,
IL13RA2, MR1, PTGR3, C1R, ATP2B1-AS1, CEBPB, CYSTM1, LRRN4CL, ECM2, ESM1, HSPB6, HMOX1, TSHZ1, PURA, ISM1, DENND2C, MEOX2, RAI2, ERG, TIMP1, ACADVL, RP4-647C14.2, CLEC2B, MFHAS1, SERTAD2,
RAB7B, KCNN4, XAF1, RP11-140K17.3, ADCY4, NAGS, TRIOBP, GPR68, PPIC, RP11-3B7.1, PLAC9, HTRA1, RP11-834C11.4, CRYAB, BMP6, CXCL3, SMARCA2, TRIM25, VEGFA, DGAT2, HOXA10-AS, MMP3, AKR1B10, AKR1C3, CFAP300,
NULL10, GLIS2, CPT1A, SVIL, NLRC5, RNH1, CXXC5, DOCK5, METRNL, C1GALT1, AREG, C2orf69, PROS1, SETD7, TIMP3, ANGPTL2
